Organism: Homo sapiens
Source: Enrichr library LINCS L1000 Chem Pert Consensus Sigs
Set type: genes differentially expressed after treatment with a drug or compound
Resource: https://maayanlab.cloud/sigcom-lincs/#/Download

Up-regulated or higher (249):
SH3BGRL, INPP5A, ITIH5, OPN3, AQP3, PTDSS1, CALML5, CRK, FXYD5, NAA15, SFTPA2, FGB, E2F2, SASH1, F5, CARHSP1, EIF2S3, SRD5A1, SCRIB, LPCAT1, PSMD11, SINHCAF, KRT2, ADH1B, MT1G,
LMO3, FGG, DPP4, GNG5, MT1E, SC5D, OCA2, NTAN1, DTL, IGF2BP3, CFHR2, CYBA, EYA1, RNF138, HLA-G, ENO1, MT1X, KLF6, MARCKS, LAMB3, CD81, ENTPD3, NUDT9, TARP, TOX3,
FGL2, CHCHD7, CYC1, MBD2, ADGRA3, CSGALNACT1, PSMB2, LPL, STIMATE, ETNPPL, PBX3, TGFBR3, SFTPB, GNAL, ACSL1, FKBP5, PPARG, SLC43A3, XPO7, NEDD4L, GPI, ACAT2, GSTT1, TRAPPC3, LAMP1,
GRB14, HPR, HNRNPL, CSRP2, DEGS1, GPX4, HYAL1, PLAGL1, FKBP1B, MT1H, ATP6V0D1, NR3C1, SRM, SCGB2A2, PAEP, NPIPB3, GAS2, CYB5A, LITAF, SLPI, PRRG4, NDUFS7, USP7, SCNN1A, YWHAB,
CAPN2, TEX10, IFI30, PLEKHA1, LPIN2, PON3, SPTBN1, HLA-DQA1, PECR, EDNRB, CYP2A6, F7, MCM4, ADI1, C7, HSD17B6, GPX3, CST6, SPARCL1, CCL19, NCAM1, U2AF1, CTSS, CD40, AGT,
CXCL14, MGLL, CA2, SF3B2, PDLIM3, DMD, VIM, SDF2L1, TXNL4A, NPTN, MAGT1, FXYD2, TMBIM6, SPAG4, DYNLL1, IKZF1, TUBB2A, PCOLCE2, HELLS, TMED9, PDE2A, MAP2K1, CLDN5, RPP38, PUF60,
PPP3CA, RFC2, SDS, GSTP1, SFRP1, NDUFC1, SERPINB5, SOX9, HAL, MCAM, PARP2, CFD, RFWD3, LRRFIP1, PTBP1, CP, CTSC, SNRPF, NFATC3, GPM6B, PDE10A, COMMD9, FTO, ITIH2, ANG,
DCLK1, LSM12, PFKP, ATP6V1B2, CASP2, PRDX1, PGAM1, SEC62, FXYD1, SORL1, IGF1, CX3CL1, WASHC4, LRRN3, ASPH, CCNB2, CPS1, RGS5, MYT1L, SDC2, ABCG2, TUBB3, CD93, NPR1, BOP1,
EGR3, TSPAN31, TCEAL2, UGT2B15, SPATS2L, LYN, EIF5A, SMC1A, NPC2, SETBP1, TLE4, GLA, STK26, CRABP1, IDE, ANOS1, SFTPC, KCTD12, EEF1D, HEATR1, SORBS2, GAL, MAOA, ARG1, MRPS2,
SHMT1, FOXG1, A2M, UGT2B28, KRT1, FAXDC2, COXFA4L2, CARMIL1, MXI1, RAB27A, PIP, PDGFRL, HEY1, RFC5, WDR7, ASCL1, NFIB, CCL13, MED6, C4BPA, KRT7, FGA, ALOX15B, TFPI

Down-regulated or lower (241):
ADAM10, ADCY3, ADH5, AGAP1, AGR2, ALDH1A1, ALDH3A1, ANPEP, ANXA1, AREG, ARHGEF12, ARMCX6, ASNS, ASS1, ATP10B, ATP9A, BACE1, BASP1, BCL2A1, BCL3, BEX3, BEX4, BTBD3, C2CD2, CALCOCO2,
CBX4, CCDC90B, CD320, CD46, CD55, CD69, CDC20, CDH11, CDH19, CDKN2C, CDR2L, CEMIP, CHAC1, CIAO3, CKM, CKMT2, CLC, CLCN4, CLEC2B, CLIC5, COL5A2, COMMD3, COQ8A, CPB1, CRISPLD2,
CSRP3, CTSK, CXCL1, CXCL5, CXCL8, DDR2, DKK1, DLD, DMBT1, DMPK, DNAJC10, DOK5, DPM3, DRC9, DUSP2, DUSP5, EAPP, ECM1, EEIG1, EFHD1, ELN, ESR1, FAP, FBN2, FCGRT,
FDXR, FLOT1, FUT8, FXR1, G0S2, GADD45A, GALNT10, GALNT12, GALNT3, GALNT6, GBP1, GLCE, GOLGB1, GRAMD1B, GSTM3, GTPBP8, GZMB, HACD1, HDAC4, HEPH, HSPA2, HSPB7, ID1, IFI44, IFI6,
IFITM1, IFT20, IGFBP4, IGFBP6, IL13RA2, IL1R1, ITPR3, JMJD6, JUNB, KAZN, KLF10, KRCC1, KRT19, LAMB1, LGALS4, LGR5, LOX, LPAR1, LRRC15, LTBP1, LXN, MAGEA3, MAGEA6, MAMLD1, MAP7,
MAPT, MB, MDK, MICALL2, MMP1, MMP11, MMP3, MRPS16, MTA1, MTCL1, MXRA5, MXRA8, MYH2, MYL1, MYL2, MYLK, MYOT, NAV3, NDFIP1, NDUFB1, NDUFB5, NFIL3, NHERF1, NOL3, NPR3,
NR4A2, NRCAM, NRN1, NTS, NUPR1, OLFML2A, P4HTM, PBX1, PCMTD2, PCOLCE, PDGFC, PDGFRA, PEG3, PFDN4, PHACTR2, PIEZO1, PLAT, PNKP, POSTN, PPBP, PPOX, PRAME, PRKAR2B, PRKCA, PTP4A2,
PTPN13, PVALB, RABEP2, RARRES1, RBCK1, RBP1, RELB, REXO2, RGCC, RHOBTB3, RNF43, ROGDI, RPIA, RSL24D1, S100A8, S100A9, SCARB2, SEL1L3, SERPINE2, SGCD, SGK1, SH3BGR, SLC24A3, SLC25A46, SLC26A2,
SLC38A1, SMPX, SMYD3, SPATA20, SPINK2, SPRR3, SREBF1, SRGN, SSPN, ST6GALNAC2, STC2, SULF1, SULT1C2, SUSD6, SYNJ2, TBC1D9, TBX3, TCEAL9, TFPI2, TFRC, TIMM8B, TM4SF1, TNFRSF11B, TNFRSF25, TNNC1,
TPM4, TRIB3, TRIM2, TSPAN13, TSPAN5, TSPAN8, TST, TUBB4A, TWIST1, UCKL1, VEGFA, WNT5A, YPEL5, ZEB1, ZNF83, ZSCAN18

Gene list: Dyphylline
